Ixazomib citrate_SW1417
Homo sapiens, Harmonizome dataset Tahoe Therapeutics Tahoe 100M Perturbation Atlas

Ixazomib citrate perturbation in SW1417 cell line (Tahoe Therapeutics)

Set type: drug perturbation
Association: gene-drug perturbation associations by differential expression of gene following drug perturbation
Measurement: gene expression by RNA-seq

Increased expression (100):
- HSP90AA1 (heat shock protein 90 alpha family class A member 1)
- FTL (ferritin light chain)
- HSP90AB1 (heat shock protein 90 alpha family class B member 1)
- HSPA8 (heat shock protein family A (Hsp70) member 8)
- HSPD1 (heat shock protein family D (Hsp60) member 1)
- HSPH1 (heat shock protein family H (Hsp110) member 1)
- PPP1R15A (protein phosphatase 1 regulatory subunit 15A)
- UBC (ubiquitin C)
- HSPB1 (heat shock protein family B (small) member 1)
- NPM1 (nucleophosmin 1)
- UBB (ubiquitin B)
- KRT18 (keratin 18)
- CRYAB (crystallin alpha B)
- RPL14 (ribosomal protein L14)
- PTGES3 (prostaglandin E synthase 3)
- EEF1G (eukaryotic translation elongation factor 1 gamma)
- HSPE1 (heat shock protein family E (Hsp10) member 1)
- RPS3 (ribosomal protein S3)
- HNRNPU (heterogeneous nuclear ribonucleoprotein U)
- UBQLN1 (ubiquilin 1)
- DNAJB1 (DnaJ heat shock protein family (Hsp40) member B1)
- PSMD14 (proteasome 26S subunit, non-ATPase 14)
- CHORDC1 (cysteine and histidine rich domain containing 1)
- HSPA1A (heat shock protein family A (Hsp70) member 1A)
- HNRNPA2B1 (heterogeneous nuclear ribonucleoprotein A2/B1)
- EIF4A2 (eukaryotic translation initiation factor 4A2)
- APLP2 (amyloid beta precursor like protein 2)
- CACYBP (calcyclin binding protein)
- TMA7 (translation machinery associated 7 homolog)
- HSPA1B (heat shock protein family A (Hsp70) member 1B)
- PSMD2 (proteasome 26S subunit ubiquitin receptor, non-ATPase 2)
- BHLHE40 (basic helix-loop-helix family member e40)
- ST13 (ST13 Hsp70 interacting protein)
- DNAJA1 (DnaJ heat shock protein family (Hsp40) member A1)
- FXR1 (FMR1 autosomal homolog 1)
- PSMD1 (proteasome 26S subunit, non-ATPase 1)
- H1-0 (H1.0 linker histone)
- ACYP2 (acylphosphatase 2)
- TCP1 (t-complex 1)
- RSL1D1 (ribosomal L1 domain containing 1)
- HNRNPDL (heterogeneous nuclear ribonucleoprotein D like)
- BAG3 (BAG cochaperone 3)
- SOD1 (superoxide dismutase 1)
- VCP (valosin containing protein)
- RPS2 (ribosomal protein S2)
- RAD23B (RAD23 nucleotide excision repair protein B)
- TPM3 (tropomyosin 3)
- ANXA1 (annexin A1)
- FKBP4 (FKBP prolyl isomerase 4)
- UFD1 (ubiquitin recognition factor in ER associated degradation 1)
- PSMA7 (proteasome 20S subunit alpha 7)
- DNAJA4 (DnaJ heat shock protein family (Hsp40) member A4)
- TXNL1 (thioredoxin like 1)
- RSRC2 (arginine and serine rich coiled-coil 2)
- SET (SET nuclear proto-oncogene)
- HSPA5 (heat shock protein family A (Hsp70) member 5)
- PNN (pinin, desmosome associated protein)
- SCD (stearoyl-CoA desaturase)
- TIAL1 (TIA1 cytotoxic granule associated RNA binding protein like 1)
- CXCL3 (C-X-C motif chemokine ligand 3)
- HNRNPK (heterogeneous nuclear ribonucleoprotein K)
- PRPF40A (pre-mRNA processing factor 40A)
- ZFAND5 (zinc finger AN1-type containing 5)
- RPL18 (ribosomal protein L18)
- TMF1 (TATA element modulatory factor 1)
- HSPA4 (heat shock protein family A (Hsp70) member 4)
- HMGB2 (high mobility group box 2)
- APP (amyloid beta precursor protein)
- PSME4 (proteasome activator subunit 4)
- DDX27 (DEAD-box helicase 27)
- TMED9 (transmembrane p24 trafficking protein 9)
- PSMD11 (proteasome 26S subunit, non-ATPase 11)
- TCEA2 (transcription elongation factor A2)
- CCT5 (chaperonin containing TCP1 subunit 5)
- EIF3E (eukaryotic translation initiation factor 3 subunit E)
- MRPL18 (mitochondrial ribosomal protein L18)
- ARPP19 (cAMP regulated phosphoprotein 19)
- CNBP (CCHC-type zinc finger nucleic acid binding protein)
- EIF4G2 (eukaryotic translation initiation factor 4 gamma 2)
- DYNC1H1 (dynein cytoplasmic 1 heavy chain 1)
- SFTPA2 (surfactant protein A2)
- PPME1 (protein phosphatase methylesterase 1)
- CRY1 (cryptochrome circadian regulator 1)
- IFRD1 (interferon related developmental regulator 1)
- RUVBL2 (RuvB like AAA ATPase 2)
- ZFAND2A (zinc finger AN1-type containing 2A)
- DNAJB6 (DnaJ heat shock protein family (Hsp40) member B6)
- PCYT1A (phosphate cytidylyltransferase 1A, choline)
- H1-4 (H1.4 linker histone, cluster member)
- DNAJC5 (DnaJ heat shock protein family (Hsp40) member C5)
- MYH9 (myosin heavy chain 9)
- PLAA (phospholipase A2 activating protein)
- SERPINH1 (serpin family H member 1)
- ABHD3 (abhydrolase domain containing 3, phospholipase)
- HDLBP (high density lipoprotein binding protein)
- NCKAP1 (NCK associated protein 1)
- S100A14 (S100 calcium binding protein A14)
- TOP2B (DNA topoisomerase II beta)
- CLU (clusterin)
- PSMB7 (proteasome 20S subunit beta 7)

Decreased expression (100):
- PABPC1 (poly(A) binding protein cytoplasmic 1)
- GPRC5A (G protein-coupled receptor class C group 5 member A)
- TMSB10 (thymosin beta 10)
- GAPDH (glyceraldehyde-3-phosphate dehydrogenase)
- PTMA (prothymosin alpha)
- IMMP2L (inner mitochondrial membrane peptidase subunit 2)
- NFAT5 (nuclear factor of activated T cells 5)
- SDK1 (sidekick cell adhesion molecule 1)
- MACC1 (MET transcriptional regulator MACC1)
- DCBLD2 (discoidin, CUB and LCCL domain containing 2)
- MAML2 (mastermind like transcriptional coactivator 2)
- YWHAZ (tyrosine 3-monooxygenase/tryptophan 5-monooxygenase activation protein zeta)
- GOLGA4 (golgin A4)
- LOC102724023 (glutamine amidotransferase class 1 domain containing 3B)
- TMEM123 (transmembrane protein 123)
- PERP (p53 apoptosis effector related to PMP22)
- PPDPF (pancreatic progenitor cell differentiation and proliferation factor)
- JMJD1C (jumonji domain containing 1C)
- DLG1 (discs large MAGUK scaffold protein 1)
- ZBTB20 (zinc finger and BTB domain containing 20)
- AGAP1 (ArfGAP with GTPase domain, ankyrin repeat and PH domain 1)
- CTNNB1 (catenin beta 1)
- FNDC3B (fibronectin type III domain containing 3B)
- RPLP1 (ribosomal protein lateral stalk subunit P1)
- CST3 (cystatin C)
- NEBL (nebulette)
- BCL2L1 (BCL2 like 1)
- TOP2A (DNA topoisomerase II alpha)
- SMC4 (structural maintenance of chromosomes 4)
- ACTN4 (actinin alpha 4)
- TEAD1 (TEA domain transcription factor 1)
- ADNP (activity dependent neuroprotector homeobox)
- NCEH1 (neutral cholesterol ester hydrolase 1)
- EGR1 (early growth response 1)
- WWC1 (WW and C2 domain containing 1)
- GNAS (GNAS complex locus)
- HM13 (histocompatibility minor 13)
- MBNL1 (muscleblind like splicing regulator 1)
- TBC1D5 (TBC1 domain family member 5)
- COG5 (component of oligomeric golgi complex 5)
- FOSL1 (FOS like 1, AP-1 transcription factor subunit)
- MED13L (mediator complex subunit 13L)
- YAP1 (Yes1 associated transcriptional regulator)
- CTDSPL (CTD small phosphatase like)
- ITCH (itchy E3 ubiquitin protein ligase)
- KMT2E (lysine methyltransferase 2E (inactive))
- ERBIN (erbb2 interacting protein)
- AKAP9 (A-kinase anchoring protein 9)
- MYOF (myoferlin)
- PRELID2 (PRELI domain containing 2)
- PKP4 (plakophilin 4)
- PMEPA1 (prostate transmembrane protein, androgen induced 1)
- NF1 (neurofibromin 1)
- RNF43 (ring finger protein 43)
- IFITM1 (interferon induced transmembrane protein 1)
- POLR2A (RNA polymerase II subunit A)
- B2M (beta-2-microglobulin)
- HMGA1 (high mobility group AT-hook 1)
- PKM (pyruvate kinase M1/2)
- FAT1 (FAT atypical cadherin 1)
- BIRC6 (baculoviral IAP repeat containing 6)
- CTNND1 (catenin delta 1)
- PTBP3 (polypyrimidine tract binding protein 3)
- SYNE2 (spectrin repeat containing nuclear envelope protein 2)
- NDRG1 (N-myc downstream regulated 1)
- CCND1 (cyclin D1)
- SETD5 (SET domain containing 5)
- BBX (BBX high mobility group box domain containing)
- CALU (calumenin)
- ROCK2 (Rho associated coiled-coil containing protein kinase 2)
- XPO1 (exportin 1)
- NIPBL (NIPBL cohesin loading factor)
- RUNX1 (RUNX family transcription factor 1)
- USP34 (ubiquitin specific peptidase 34)
- SLC2A1 (solute carrier family 2 member 1)
- CDC42BPA (CDC42 binding protein kinase alpha)
- TXNIP (thioredoxin interacting protein)
- CD46 (CD46 molecule)
- NFIA (nuclear factor I A)
- PCLO (piccolo presynaptic cytomatrix protein)
- SERINC5 (serine incorporator 5)
- PCSK5 (proprotein convertase subtilisin/kexin type 5)
- ATP1A4 (ATPase Na+/K+ transporting subunit alpha 4)
- CLDN4 (claudin 4)
- RPS24 (ribosomal protein S24)
- CEMIP (cell migration inducing hyaluronidase 1)
- NHSL1 (NHS like 1)
- IGF2BP2 (insulin like growth factor 2 mRNA binding protein 2)
- RPLP2 (ribosomal protein lateral stalk subunit P2)
- PTK2 (protein tyrosine kinase 2)
- PDIA3 (protein disulfide isomerase family A member 3)
- BRAF (B-Raf proto-oncogene, serine/threonine kinase)
- SNX9 (sorting nexin 9)
- STAT1 (signal transducer and activator of transcription 1)
- UBE2E2 (ubiquitin conjugating enzyme E2 E2)
- EIF2AK2 (eukaryotic translation initiation factor 2 alpha kinase 2)
- PTEN (phosphatase and tensin homolog)
- ERO1A (endoplasmic reticulum oxidoreductase 1 alpha)
- IFITM3 (interferon induced transmembrane protein 3)
- UBE2H (ubiquitin conjugating enzyme E2 H)
